Organism: Homo sapiens
Source: Harmonizome dataset Tahoe Therapeutics Tahoe 100M Perturbation Atlas
Set type: drug perturbation
Association: gene-drug perturbation associations by differential expression of gene following drug perturbation
Measurement: gene expression by RNA-seq

Increased expression (100):
COL6A3, PABPC1, SPOCK1, ACTG1, FNDC3B, TRIO, VEGFA, EXT1, PLOD2, LDHA, HIVEP2, MYH9, SERPINE1, ARRDC3, PTK2, ZSWIM6, PDE10A, PPP1R15A, POTEF, P4HB, PICALM, CXCL8, APP, MYO10, MLF1,
NAV2, HNRNPA1, LPP, ATP13A3, NKAIN3, NPM1, EEF1A1, FXR1, SDC4, EIF4A2, MACF1, TPM3, ARIH1, PCBP2, EFNA5, JARID2, ASPH, RLF, KPNA4, VMP1, RICTOR, BNIP3L, MYL6, GOLGA4, MAP4K4,
KCNMA1, SPAG9, BHLHE40, CCNL1, ZFAND3, SFPQ, MRTFA, SHB, CALU, GOLGB1, MSN, RASA2, AGO2, SMAD3, JAG1, UGCG, MED13L, ZBTB38, EIF4G1, WWTR1, FOSB, NFE2L1, UBA6, ZEB1, YWHAZ,
COPB1, DSPP, PPFIBP1, NR3C1, CCNY, TGFBI, RERE, B2M, SLC39A14, PLEKHA4, YWHAG, YWHAQ, RBFOX2, BZW1, RAB7A, HDAC9, HSP90AB1, PSME4, MGAT5, KDM2A, COL7A1, DCBLD2, GDI2, AKT3, CSPP1

Decreased expression (100):
- VIM (vimentin)
- HSPA5 (heat shock protein family A (Hsp70) member 5)
- TIMP3 (TIMP metallopeptidase inhibitor 3)
- TMSB10 (thymosin beta 10)
- COL1A1 (collagen type I alpha 1 chain)
- IGFBP3 (insulin like growth factor binding protein 3)
- FN1 (fibronectin 1)
- FTL (ferritin light chain)
- UBC (ubiquitin C)
- NDRG1 (N-myc downstream regulated 1)
- GAPDH (glyceraldehyde-3-phosphate dehydrogenase)
- TM4SF1 (transmembrane 4 L six family member 1)
- PTMA (prothymosin alpha)
- CD44 (CD44 molecule (IN blood group))
- PSD3 (pleckstrin and Sec7 domain containing 3)
- HSP90B1 (heat shock protein 90 beta family member 1)
- IER3 (immediate early response 3)
- ERRFI1 (ERBB receptor feedback inhibitor 1)
- COL1A2 (collagen type I alpha 2 chain)
- F3 (coagulation factor III, tissue factor)
- ZBTB20 (zinc finger and BTB domain containing 20)
- INHBA (inhibin subunit beta A)
- OSMR (oncostatin M receptor)
- VCAN (versican)
- LMAN1 (lectin, mannose binding 1)
- MARCKS (myristoylated alanine rich protein kinase C substrate)
- RPS27A (ribosomal protein S27a)
- RRBP1 (ribosome binding protein 1)
- S100A10 (S100 calcium binding protein A10)
- TFPI (tissue factor pathway inhibitor)
- SERPINE2 (serpin family E member 2)
- SLC38A2 (solute carrier family 38 member 2)
- S100A9 (S100 calcium binding protein A9)
- LOX (lysyl oxidase)
- STC1 (stanniocalcin 1)
- PDIA3 (protein disulfide isomerase family A member 3)
- PRELID2 (PRELI domain containing 2)
- TIMP1 (TIMP metallopeptidase inhibitor 1)
- ITGB1 (integrin subunit beta 1)
- ARL4C (ARF like GTPase 4C)
- SPARC (secreted protein acidic and cysteine rich)
- ABI3BP (ABI family member 3 binding protein)
- PNRC1 (proline rich nuclear receptor coactivator 1)
- FKBP10 (FKBP prolyl isomerase 10)
- H1-0 (H1.0 linker histone)
- ADAMTS6 (ADAM metallopeptidase with thrombospondin type 1 motif 6)
- S100A6 (S100 calcium binding protein A6)
- RBMS3 (RNA binding motif single stranded interacting protein 3)
- RPS24 (ribosomal protein S24)
- THY1 (Thy-1 cell surface antigen)
- RPLP1 (ribosomal protein lateral stalk subunit P1)
- HLA-B (major histocompatibility complex, class I, B)
- RPS5 (ribosomal protein S5)
- FBXO32 (F-box protein 32)
- SH3BGRL3 (SH3 domain binding glutamate rich protein like 3)
- CALM1 (calmodulin 1)
- TMEM158 (transmembrane protein 158)
- CCDC80 (coiled-coil domain containing 80)
- TPT1 (tumor protein, translationally-controlled 1)
- CANX (calnexin)
- MT1X (metallothionein 1X)
- VEPH1 (ventricular zone expressed PH domain containing 1)
- KDM3A (lysine demethylase 3A)
- IL6 (interleukin 6)
- IFI16 (interferon gamma inducible protein 16)
- LIMS1 (LIM zinc finger domain containing 1)
- PDIA4 (protein disulfide isomerase family A member 4)
- NAMPT (nicotinamide phosphoribosyltransferase)
- CALD1 (caldesmon 1)
- MMP3 (matrix metallopeptidase 3)
- RPL32 (ribosomal protein L32)
- HMGA1 (high mobility group AT-hook 1)
- STK17A (serine/threonine kinase 17a)
- LMO4 (LIM domain only 4)
- SELENOK (selenoprotein K)
- BTG1 (BTG anti-proliferation factor 1)
- PPIB (peptidylprolyl isomerase B)
- BBX (BBX high mobility group box domain containing)
- WARS1 (tryptophanyl-tRNA synthetase 1)
- CAVIN1 (caveolae associated protein 1)
- RPL12 (ribosomal protein L12)
- RPL34 (ribosomal protein L34)
- SEC61G (SEC61 translocon subunit gamma)
- RPS21 (ribosomal protein S21)
- RPS11 (ribosomal protein S11)
- PHLDB2 (pleckstrin homology like domain family B member 2)
- OXR1 (oxidation resistance 1)
- RPL31 (ribosomal protein L31)
- PTPRF (protein tyrosine phosphatase receptor type F)
- SLC25A36 (solute carrier family 25 member 36)
- LMNA (lamin A/C)
- TOP2A (DNA topoisomerase II alpha)
- DPYD (dihydropyrimidine dehydrogenase)
- YWHAB (tyrosine 3-monooxygenase/tryptophan 5-monooxygenase activation protein beta)
- PXDN (peroxidasin)
- UBE2B (ubiquitin conjugating enzyme E2 B)
- DPYSL2 (dihydropyrimidinase like 2)
- ZMYND8 (zinc finger MYND-type containing 8)
- KLF6 (KLF transcription factor 6)
- SKAP2 (src kinase associated phosphoprotein 2)

Gene set: Tubulin inhibitor 6_HS-578T
Tubulin inhibitor 6 perturbation in HS-578T cell line (Tahoe Therapeutics)
